CRCGN008_HEPG2_24H:C13
Homo sapiens, Harmonizome dataset Carcinogenome Chemical Perturbation Carcinogenicity Signatures

bromodichloromethane 40.2 um perturbation at 24 h in HEPG2 (Carcinogenome)

Set type: small molecule perturbation
Association: gene-small molecule perturbation associations by differential expression of gene following small molecule perturbation
Measurement: gene expression by L1000 assay

Increased expression (19):
P4HTM, GSTZ1, ABCC5, HLA-DMA, ADRB2, HERC6, CDCA4, HS2ST1, TIAM1, VGLL4, COPS7A, PAF1, TNIP1, PSMB8, LPAR2, CORO1A, SPINT2, STK16, TAF15

Decreased expression (22):
- OXA1L (OXA1L mitochondrial inner membrane insertase)
- LOC124907782 (dual specificity protein phosphatase 22)
- FIS1 (fission, mitochondrial 1)
- LDHD (lactate dehydrogenase D)
- HERPUD1 (homocysteine inducible ER protein with ubiquitin like domain 1)
- TLCD3A (TLC domain containing 3A)
- DHRS7 (dehydrogenase/reductase 7)
- MAPK13 (mitogen-activated protein kinase 13)
- FGFR4 (fibroblast growth factor receptor 4)
- MTA1 (metastasis associated 1)
- CRK (CRK proto-oncogene, adaptor protein)
- HSPA8 (heat shock protein family A (Hsp70) member 8)
- WASHC4 (WASH complex subunit 4)
- RGS2 (regulator of G protein signaling 2)
- PCMT1 (protein-L-isoaspartate (D-aspartate) O-methyltransferase)
- TM9SF3 (transmembrane 9 superfamily member 3)
- CLIC4 (CLIC family member 4)
- NRIP1 (nuclear receptor interacting protein 1)
- UFD1 (ubiquitin recognition factor in ER associated degradation 1)
- ASPA (aspartoacylase)
- SLC25A6 (solute carrier family 25 member 6)
- ST6GALNAC2 (ST6 N-acetylgalactosaminide alpha-2,6-sialyltransferase 2)
